# Genes Up-Regulated In Pizotifen Treated STHdhQ111 Vs Control GSE129143

Organism: Mus musculus
Source: Enrichr library HDSigDB Mouse 2021
Set type: gene signatures collected for Huntington's disease research
Resource: https://www.hdinhd.org/

Genes (914):
Slc66a1 Ggcx Pgm3 Llph Ncoa4 Nipal1 Nscme3l Tvp23b Tdg Pdcl3 Gsr Nop14 Etv4 Taf4b Nup107 Uap1 Slc3a2 Dda1 Cope Pmepa1 Noc2l Slc1a5 Mid1ip1 Mdfic Morc4
Golga3 Hsp90b1 Msmo1 Hsd17b12 Epha2 Arcn1 Cebpb Pparg Celf4 Rab2a Mafk Atp6v1b2 F2r Acot1 Fetub Copb1 Plk3 Twf1 C1qtnf3 Psmc4 Txnl1 Arfip1 Arhgap22 Noct Ssr3
Chpf2 Gtf2h1 Golga5 Wnt7b Elp5 Ptgs2 Zbtb21 Nolc1 Akt1s1 Gla Sgsm1 Wdr77 Cited2 Mthfd2 Gpr39 Calu Fip1l1 Abhd13 Usp16 Ank2 Cdc25a Cdk11b Ddit3 Ccnh Stard4
Atp6v1h Yipf3 Hsp90aa1 Slc35a2 Fgfbp1 Sec31a Tmem154 Trnp1 Atp6v1c1 Rbm34 Tmem183a Gask1b Slc39a10 Arl8b Lclat1 Hmox1 Spred2 Ngf Tmed9 Dnajc1 Steap1 Dyrk3 Spryd3 Creb3 Pgrmc2
Btg3 Ctu2 Leprotl1 Rcan1 Get3 Rpn1 Ebp C1galt1c1 Tmem144 Dhrs7 Emc3 Cep43 Trib3 Tmem120b Il1rn Tmem263 Acsl3 Acsl4 Cmtm3 Phospho1 Insig1 Cbarp Hoxb9 Slc5a6 Etv5
Atp1b3 Mtfr1 Slc25a5 Sdf2l1 Wfs1 P3h1 Pi4k2b Ak4 Nucleolin Malat1 Tmem97 Sat1 Stambpl1 Calcrl Gnl2 Timm10 Dnajb9 Tmem209 Ifrd1 Tspyl2 Wnt9a Impact Fkbp11 Tram1 Fkbp14
Sqstm1 Alg2 Diablo Sdad1 Katnbl1 Tomm5 Cd300lb Hspa4 Golph3 Tmem268 Prpf3 Gpt2 Acat2 Hnrnpa3 Tnfaip1 Utp18 Gmppb Lrrc59 Sc5d M6pr Tpm1 Rab5if Nsdhl Slc30a5 Mtdh
Slc16a1 Gnpnat1 Dusp5 Cry1 Fgf7 Adrm1 Yrdc Larp1b Elovl5 Sgms2 Mtch2 Psma1 Lamp1 Usp36 Slc25a25 Fdft1 Psmd1 Spcs3 Rad18 Cmas Serp1 Dgkh Anp32b Retreg1 Klf10
Chd7 Ssr1 Mrps22 Utp15 Lox Acer3 Fam98a Abhd1 Slc35c1 Ppan Cep57 Ctsl Idi1-ps1 Unc50 Pycr1 Arl1 Cln8 Tbc1d2 Smndc1 Cds1 Slc39a7 Jade1 Aldh18a1 Pmaip1 Cycs
Prelid3a Klf9 Ciart Rad23b Gale Ero1a Copb2 Esyt2 Surf4 Sgtb Gns Thoc6 Dhrs3 Far1 Hint3 Chpf Ostc Fkbp1a Tent2 Slit3 Cystm1 Alg5 Aig1 Ctsa Traip
Mllt11 Runx1 Nkrf Acly Clcn7 Grem1 Tpst2 Csgalnact2 Pdia6 Tmem39a Lgals3 P4ha2 Armcx1 Lactb2 Hnrnpf Ubac2 Serpine1 Arfip2 Zswim6 Tmx1 Rabif Elovl1 Tmed5 Igfbp3 Ube2j2
Slc35d1 Cdr2 Rad9a Creg1 Slc7a1 Orc1 Il1rl1 Ltv1 Gdf15 Cltc Ctns Ubxn8 Rcn1 Creld2 Slc20a2 Mvk Nr4a2 Mcoln1 Gaa Adpgk Amigo3 Pim1 Saraf Pck2 Tmed3
Asah1 Stx3 Tnfsf9 Clint1 Entpd7 Bcl6b Topors Lonp1 Rmc1 Tbrg1 Lman1 Ubfd1 Cdipt Derl1 Atxn10 Rxylt1 Napa Ccn2 Uso1 Rundc3b Cxadr Reep4 Aimp2 Prrc1 Rragc
Fancb Mindy3 Syncrip Tfg Irak1bp1 Cops7a Yars2 Srm Calr Ppp4r2 Tax1bp1 Fhdc1 Basp1 Copg1 Ifngr1 Tfrc Ckap4 Rnmt Clptm1l Higd1a Tmem151a Emc4 Tnfaip2 Phf10 Tmem68
Tarbp1 Mak16 Jmjd6 Frrs1 Anxa3 Lap3 Slc38a1 Far2 Zwint Rock1 Lhfpl2 Sigmar1 Ptp4a1 Ctsd Hexa Slc15a4 Hlf Fxyd5 Tsr1 Tspan13 Ddx18 Sil1 Slc6a9 Sec61a1 Txndc11
Zcchc10 Arf4 Evi2a Timp1 Enpp5 Pcyt2 Galc Ankrd12 Slc25a1 Ddx20 Helq Prkrip1 Cpne8 Pno1 Flt4 Ap3m1 Pip4p1 Eif1ad Pdia5 Cisd2 Hspa9 Pak3 Pgrmc1 Psph Hbegf
Idh3a Kcnn4 Chac1 Rheb Tom1 Ankrd1 Myl12b Trip13 Ier3 P4ha1 Fkbp7 Nr4a1 Ptp4a3 Ift20 Max Nr4a3 Lbr Sgk1 Tmem126a Nucb2 Tmem165 Pon2 Slc10a3 Eif2s1 Fgf21
Vma12 Ficd Rbm25 Fam50a Timcc Rnf121 Ppp2cb Eif4ebp1 Slc61a1 Dnajc3 Fnip2 Tceal8 Arl14ep Dnajc25 Cyp20a1 Lif Hapln4 Ccdc47 Bud31 Twist2 Rdh13 Bag2 Vldlr Eif3d Epb41l5
Gnl3 Nup50 Rhbdd1 Eif3c Naglu Elovl4 Myo1h Ccn4 Atp6v0b Ssr4 Slc1a4 Fads3 Ereg Bcat1 Kdelr3 Cd164 Ghitm Ttc39b Ccdc59 Odc1 Kcnq1ot1 Naa50 Hnrnpab Ric8a Atp2b1
Cstb Stc2 Toe1 Uchl1 Eif5a Stt3a Fasn Atp6ap2 Tmem200b Gpnmb Nt5c2 Scamp2 Mvd Phgdh Msln Cers6 Lmbrd1 Psmc1 Gpn2 Slco4a1 Pgk1 Slc2a6 Mphosph8 Copa B4galt7
Clcn4 Slc20a1 Selenoi Fam169a Ppp1r15b Xpnpep1 Dusp6 Gmppa Cln5 Cth Klhl30 Ncln Naa15 Dcun1d5 Mtmr10 Tmf1 Cers4 Tpp1 Arf1 Lrrfip1 Plaur Trnt1 Galnt3 Gsdme Tbl2
Me1 Slc31a1 Fastkd3 St7 Xbp1 Gnpda1 Sec61a2 Hmgcs1 Slc25a33 Hyou1 Farsb Acbd3 Ifnar2 Sec24a Kcnk5 Gadd45a Mrps18b Mtus2 Elovl6 Uba5 Tmem41b Oxnad1 Bnip3 Morf4l2 Siah2
Nol9 Mphosph6 Dpp7 Slc39a6 Rasip1 Brix1 Prdx6 Slc7a5 Ufsp2 Tmem109 Rusc2 Nup210 Atp6v1d Spp1 Erlec1 Wipi2 Cfp Ccdc127 Chchd4 Rpn2 Pdxdc1 Grpel2 Shmt2 Zfyve27 Ddx39a
Coq10b Rassf2 Strap Tmem259 Ranbp9 Txndc5 Asns Kdsr Ugcg Angptl6 Erg28 Got1 Sub1 Ckb Selenok Maoa C1qbp Polr3d Cebpd Sptlc1 Pvr Dusp1 Canx Spag4 Rlim
Irf2bp2 Psmc2 Jagn1 Skil Ggnbp2 Zfand2a Rab5a Spry4 Stbd1 Smyd5 Ube2k Med8 Mif Gosr2 Bet1l Ostm1 Pak1ip1 Commd8 Zdhhc9 Itgb7 Fam110c Neu1 Sec22b Mfsd1 Sack1g
Psmd3 Atp6ap1 Rab1a Chrnb1 Tomm20 Hmga2 Cndp2 Trmt10a Tapt1 Dhfr Mtbp Lactb Rrbp1 Cfap43 Dlg1 Gpr137b Eef1akmt4 Smad2 Syvn1 Psmc6 Cyb5r1 Tnk2 Pcsk9 Tlcd1 Ppif
Aldh1l2 Nupr1 Bdh1 Gorasp2 Haus6 Emc7 Ergic2 Mfap5 Selenos Zmpste24 Mapk6 Alg11 Acss2 Pgp Jun Atp1b1 Slc35b1 Nabp1 Rraga Fosl1 Irx2 Polr1f Cd44 Mthfd1l Srxn1
Sec23a Pofut2 Pgam1 Bhlhe40 Gch1 Atf4 Tm9sf2 Nhp2 Orc4 Tmem248 Ppa1 Golga7 Fdps Slc35e1 Sir2l1 Rhoq Gsto1 Atp6v0c Eif1 Cgnl1 Tomm40 Yipf5 Ldlr Slc2a1 Kif1a
Pdcd6 Tmed2 Sco2 Vcp Dcbld2 Spty2d1 Armcx3 Mcl1 Nus1 Rnf149 Lpin1 Bloc1s4 Hspa5 Cxcl16 Alg1 Rab39b P4hb Nfil3 Ndfip2 Cinp Manf Rnf11 Tnfrsf10b Hsd17b7 Sec13
Nuak2 Slc6a8 Soat1 Cebpg Eif2ak3 Vegfa Ptges3 Ccar1 Cr1l Lamc2 Ctsz Etf1 Dad1 Abhd6 Psmd12 Pla2g12a Klhl21 Atf3 Ppib Psmd11 Gprc5a Rer1 Agfg1 Gdnf Npc1
Zfpl1 Nmt2 Pex5 Por Prkg2 Mafg Tecr Tnfrsf12a Dhcr24 Dhcr7 Btbd10 Fbxo33 Cgref1 Rexo2 Igfbp7 Pdia3 Psmd8 Fkbp10 Sar1a Agpat5 Rnd1 Zpr1 Wrnip1 Atf5 Ramp3
Esd Usp39 Klf4 Eif5 Magt1 Flt1 Rpp40 Hmgcr Tmem135 Ccdc86 Papss2 Nfe2l1 Lyar Dusp3 Spns1 Upp1 Dnajc2 Cldn12 Ikbip Larp4 Snapc3 Slc41a2 Gpr180 Psmd14 Ubxn4
Strbp Slc26a2 Cdk8 Tcof1 Ppic Golt1b Clp1 Pabpc4 Arfgap1 Stard5 Nectin1 Cpox Plekho2 Atp6v0a1 Ccnd2 Selp Pcdhgc4 Jtb Fuca2 Eif2s2 Tmem33 Wdr36 Lpcat3 Krt80 Polr1e
Cd9 Psat1 Mia3 Nt5e Wnt7a Sec24d Cdsn Mars1 Sys1 Pigm Slc35e4 mt-Tl1 Lrrc27 Sesn2 Eps8 Bnip3l Ppp1r15a Garem2 Rragd Abcg2 Usp1 Eif4a1 Stk38l Mfge8 Srprb
Rcl1 Vasn Slc7a11 Galm Atf6 Nsun2 Crcp Pdp2 Hk2 Tmem214 Tmed7 Hax1 Kdelr2 Rtn4r Rdh11 Dnajb11 Pmvk Vps29 Tbrg4 Maff Sema7a Dcaf10 Ndel1 Oat Erp44
Chka Hbs1l Mettl1 Pradc1 Nufip1 Apex1 Rae1 Dnah14 Xpot Flvcr1 Lbh Echdc1 Aacs Lss Drg2 Lipg Rps19bp1 Lrp8 Sqle Herpud1 Tmx2 Sra1 Utp14a Sar1b Mfsd11
Med10 Col8a1 Usp14 Hccs Plpp5 Ola1 Azin1 Pttg1ip Srpk1 Crls1 Rnft1 Rcn3 Riok2 Dusp4

Study: GSE129143
